Organism: Homo sapiens
Source: Enrichr library LINCS L1000 Chem Pert
Set type: genes differentially expressed after treatment with a drug or compound
Resource: https://clue.io/

Up-regulated or higher (17):
CSGALNACT1, CDC25B, KLF5, THBS4, FGG, NEFL, CXCL14, PBX3, NFATC3, AKR1C1, AKR1C2, CXCR4, AQP3, ANOS1, NEBL, MGP, NEFH

Down-regulated or lower (20):
RNASE1, CREM, DUSP5, NT5E, MAGEA6, EREG, RGS2, PLAT, IFITM1, TFRC, TWIST1, HSPA2, AREG, DUSP2, TMEM158, TUBB2A, SLC2A3, CA12, MAGEA3, RPIA

Gene list: LJP007 A549 24H-ibrutinib-3.33
